# ARMCX1

Organism: Homo sapiens
Source: CM4AI KOLF21J CRISPRi Gene Perturbation Atlas, Harmonizome

Up-regulated genes (214):
MSANTD4, CCL25, CYBB, OR11G2, FOXR1, ARRDC5, REM2, HS3ST6, RPRD1B, MS4A6E, CCSER1, NLRP14, NUTM2F, LOC124904411, PCBP4, SACK1A, GSC2, ANKRD36B, HSPB2, AK8, RNF222, RNASE11, DHRS9, TRIM62, ABCA13,
HDAC7, XKR3, MEIOSIN, HHIPL2, LRRC53, TPRX1, PNMA6F, PALLD, TRPV5, KRABD4, RHCG, FBXO40, PRM1, ABCA9, ZNF430, MYOM3, CBLN3, CD5, EMSY, KYAT1, IL21R, EDDM3A, FAM228A, DNAJB13, BPTF,
MDP1, ACTRT1, IL20RB, TMPRSS11F, MIP, TBC1D22B, NPIPA9, ADRB3, GPAT2, OSM, NAA80, C11orf87, ABCA4, KCTD7, S100G, TMEM100, ELF4, MACIR, ASAH2, NR1I3, C8orf90, FAM153A, TYRP1, SPINK14, C1orf141,
SHC2, COLEC12, ART3, ANKRD23, GPR6, RASSF6, TF, CYP2C9, DDX60L, ANXA1, DEFB134, ABHD2, CHRNG, IL10RA, PAPOLB, GP1BB, SLC25A34, GALNT13, PTX3, SAMD7, TGM6, MEFV, MS4A5, SPMAP2L, UBXN11,
GAPDHS, GADD45G, SMIM38, FCER2, RABL2A, ADAD2, C1QTNF1, CDHR5, TNR, TMEM121, CIDEA, TPSAB1, SNTG2, TMPRSS6, PRSS41, SNPH, CMPK2, ANKS4B, GOT1L1, TXNDC8, UBE2K, ZNF14, IL36R, BHLHA9, ITGB7,
ZNF417, PI16, TNIP3, DUOXA1, ERAS, ROR1, H3-7, HGD, CABP4, HLA-DRA, NEUROG3, LRRC55, MRM2, CES4A, WFDC6, SVOP, CELA2A, REV1, CHRD, SCPPPQ1, USP25, PADI6, BCO1, SLC22A14, PCDHB6,
IL12RB1, SLC6A7, PLEKHG7, TSKS, SRRM2, C3orf80, CFAP68, GMFG, ZC3H12D, C15orf62, TTC24, SLC17A6, MZB1, POLE, BTBD18, FNDC9, ADAMTS13, LDLRAD2, ZC3H13, LMX1B, EMCN, FAIM2, BLMH, PHIP, ARL5C,
PTH, STRADA, CIMIP2A, ANKRD63, WSCD1, IL16, LHB, NDUFAF6, ACKR3, ST6GALNAC1, RAET1E, IL37, SLC2A5, PCDHGC5, ILRUN, PCDHGA2, PCDHA8, F11, VN1R1, AGR3, SPEGNB, CRYBA1, TTR, AMER3, LOC124903317,
LMOD2, TCIM, CD34, ZNF575, CATSPERZ, TMEM244, SNAP25, DLX2, FYB1, CDK19, GGT1, FMOD, IRF8, IDS
